imatinib homo sapiens gpl96 gds3048 chdir (part 1 of 2)
Homo sapiens, Enrichr library Drug Perturbations from GEO 2014

Study: GDS3048
Set type: genes differentially expressed after treatment with a drug or compound
Resource: http://www.ncbi.nlm.nih.gov/geo/

Up-regulated or higher (3363):
PLEC, DCTN1, ZBED8, KLHDC2, REV1, FIG4, GP9, AP4M1, KIAA0232, QTMAN, PNPLA4, MAP3K8, SEPTIN8, RPL15, KLC1, STRA6, CNTNAP1, VPS8, RPRD1A, SRCAP, PITX1, RAD51B, RPP25, MRTFB, COL4A2,
E2F1, BC002821, ZNF571, CHMP3, NME4, NUSAP1, H2AC11, PINK1, TMEM106B, GCLC, MRPL44, LXN, MYO6, CPEB3, PLEKHF2, AF064804, DOK4, DPY19L1P1, TNK2, ERMAP, BTF3, PGAP6, KLHL3, SEMA4C, 220854_AT,
MAN1B1, AL137378, HOXB9, BLOC1S1, ZNF32, ASNSD1, USP15, TRAPPC9, USP8, AKAP3, TIA1, ADD1, CLCN4, VPS39, DVL3, PPP6C, EPS8L2, AGRN, ATP6V1A, LRRC41, TRANK1, ARFGEF1, LRCH3, SMARCA5, SIPA1L3,
GOSR1, CIZ1, ANK1, SYNRG, RTEL1, SLC22A4, TNS1, RHOT1, SPTA1, INTS6, ZNF107, KLHL21, IL15RA, GSTZ1, RFK, LMO2, ROGDI, FILIP1L, SUMO1, MCCC1, VPS13A, TOPORS, DYNC2LI1, SPTB, ATRN,
CEP250, ASPN, PLEKHG6, DKFZP434C153, KLRC3, ZMIZ2, NEBL, HTATIP2, GOLGA8H, EMC1, STAG3L1, POLR2J3, ZNF280A, 221117_AT, ISCA1, STIM1, GOLGB1, ZNF688, FOXO3, ID2B, SUPT20H, SSNA1, AL080082, FUCA1, PRPF39,
FLOT2, SLC38A10, SLC25A37, LSM14A, COMMD9, STAT2, RPS4Y1, ZNF84, CRYGB, FBXL18, MACIR, AK026682, ARHGAP45, OCA2, TTC28, ARRB1, NASP, PCDHA9, NAPA, ENOX2, SOCS5, THAP1, ASF1A, SGMS1, PPFIA4,
ZNF133, SMPD1, IRAK4, PARD6A, SNX6, TRMT2B, DPM3, ZNF22, MST1, FGFR2, KANSL3, APPBP2, ELL2, VWA8, FBXO40, GPAA1, CACFD1, WAC, TCF25, NAP1L1, HERC2, MTMR3, SUPT6H, ZNF304, RUSF1,
CDK5RAP2, ARMCX6, SFI1, DENND10, SATB2, MSH4, PAPOLA, STARD5, ANAPC13, SECISBP2L, RABGGTA, DDHD2, CD46, RASIP1, 220914_AT, CHGA, FRZB, AGO4, IGHV3-23, ACBD4, SHARPIN, INPP5D, ADAM21P1, MCOLN1, CDKN2C,
CALD1, ZNF442, NDUFB5, GPRASP3, ZNF395, ETFB, SPHK1, ATP6AP1, KCNAB2, EPHB2, BTG1, ACAT1, CTSL, PCGF3, ATP6AP2, AI344415, TXNDC15, RENBP, STK10, TFDP3, SLC4A1, PPY2P, ADI1, HEATR6, ZMYND11,
SERINC4, FAM3A, TRAPPC11, NDRG2, CHCHD3, H2BC9, SERPINI1, ITGB1BP1, GLYR1, RUBCNL, MGAT4B, CCNI, RRAGB, TAB2, TPK1, LRBA, TMT1A, MYL9, WWP2, GGTLC1, FBXW2, PBXIP1, SUPT3H, LAMA2, SLC35E2A,
DBP, LIN7C, AW969803, ZFX, RPS27, EPCIP, ZNF266, PRCP, RGS10, COQ9, SAGE1, PEX12, SASH1, VILL, YIPF6, ATP6V1H, TAP1, NCR1, RAD50, GPHN, CCR10, NFYC, MRPS10, TMEM14A, BLVRB,
CHST3, PTGDR, SIDT2, PRKRIP1, CENPM, NEUROG3, MTMR1, SEPTIN6, TEX28, FCGRT, SMARCA2, ECI1, RPS6KA4, CD70, H3C8, HMBS, HTT, SERHL2, CERS2, AIDA, MCPH1, MED13L, POMZP3, AL110201, SLC66A2,
MRNIP, MPHOSPH9, GLB1, 206962_X_AT, ABCA7, COPB1, CCDC106, LAT2, SF3B3, PNPLA6, AAMDC, MAD1L1, AP2B1, LYL1, PGAP3, ABCC4, MAP4K3, APPL1, PSMF1, BAX, C22orf46P, ANP32A, LOC100510692, ANP32B, DLG3,
SYNJ1, PLEKHA6, SERF2, PAIP1, CAMK2G, ATP9B, H4C4, RAB5B, MAN1A1, GATAD1, PIP4K2A, MRC2, LOC440792, CYP3A5, ADORA2B, ANKHD1-EIF4EBP3, HTRA2, TRA2A, NBN, ZDHHC7, SLCO2B1, DAZAP2, APBA2, ATPAF2, RPA1,
ZNF862, DDI2, ANXA4, YJU2B, MYO1C, KCNMB2, TUFT1, TOGARAM1, DNAJC6, RFNG, RBM5, GOLGA1, ATP13A3, 214386_AT, TTLL4, INTS3, APLP2, ANAPC2, RAD51, C11orf71, PDE6D, CRNKL1, SRRM2, PTPN2, PCDHB17P,
LAMB2, NEU1, MED13, FBXO28, TPPP3, TRIP4, AFDN-DT, MAP3K11, TMEM106C, LARP1, CNR2, MLIP, THYN1, MYBL2, FOXB1, ARHGEF12, ARFGAP3, RBM23, INPP4A, EFNA1, DDC, PI4KA, EPB41L1, C7orf25, MTTP,
LYRM9, ABCA5, HBG2, GPD1, SLC16A7, RHOBTB3, BMAL1, EGLN2, 220572_AT, NBAS, GANAB, ZMIZ1, RNPEPL1, CENPT, SPEG, PRKAB1, PCDH7, PPOX, HDHD3, FBXO21, MYRF, MEX3D, WDR13, DPF2, AL047879,
UBASH3A, TZMP1, H2BC21, SIRT4, NPLOC4, CLCN3, GYPE, GSTA1, SLC7A4, ZNF226, MYRIP, 220855_AT, ZMYM2, SDC4, UBE2D4, NSL1, DOCK9, NBR1, CREB1, PLBD1, AMDHD2, GPR176, ABCA8, NDUFB8, VPS33A,
PRIM2, TM7SF2, SLC15A2, GABRB3, CPSF1, MPHOSPH8, BG389073, MXD4, UBE3C, IGSF3, HERC2P9, ZNF230, NEK9, SLC27A6, RER1, ABCB7, CORO2A, COPG1, PIGG, LONP2, HGSNAT, CAPN1, PPP1R12A, TADA2A, UBE2D1,
HEXB, AV704017, RAG1, TSPYL4, HCN2, JRK, NDUFAF7, SUGP2, AL049782, SLC16A6, WARS2, MAPK9, VTI1B, ZFYVE21, ATP11B, DDAH2, PLAGL1, VPS41, TRIB2, FAM21D, TRIM23, HECTD3, HMG20A, STRN3, MET,
RPS6, FUBP3, CA8, TUBGCP2, RB1CC1, SIRAL2, STK11, LAMC3, PRKCZ, BCR, ICAM4, CCNL2, TSC22D1, SQOR, LAMP1, VPS11, PSAP, PNISR, PPM1F, BIRC2, LOC100507315, OAT, PRKCA, PPIC, SLC35D2,
USP32P2, PARVB, SLC35D1, H2BC8, ZNF177, ENDOD1, CRISP3, TJAP1, Z23022, IGF2R, DECR2, ACOX3, TCEAL4, TRADD, TDRD3, MXD3, ZNF529, CCDC28A, PODNL1, DGCR2, BE312027, RPL23AP7, PDAP1, UBR5, SPIN2B,
MCM4, CRIP1, FAM149B1, SLC24A1, HAGH, ESD, GTF3C3, GDE1, BACH1, DOP1A, PDCD4, DNAJC28, HBZ, PPT2, MIR22HG, ATP2B3, TOX4, PLAG1, PODXL, MPP1, KAT7, RABIF, RNFT1, CTCF, SEMA3F,
MCM2, DMTF1, KAT5, PDCD6IP, FKRP, CREBL2, TRMT1, NADK, USP33, TTC13, AZU1, ITGA4, WHR1, CSTPP1, TESC, ZFTRAF1, SULT1A4, ALDH4A1, ZNF227, NUDT4B, PPA2, MTMR12, AMACR, RAD23B, CSTF2T,
TMUB2, ARHGAP12, ZNF271P, 215345_X_AT, POU2F1, MINDY1, VWA5A, INPP5F, RAB6B, SAMM50, SCCPDH, ZXDC, NMRK1, CEP57, AHDC1, GAS6, 214202_AT, SEPTIN5, DMTN, HIC2, SNX1, RPL7, ANP32A-IT1, 216477_AT, WDFY3,
OBP2A, TMC5, PDK2, CRYAB, PLAAT3, FZD2, CPEB1, HPS1, BRAP, SLC5A3, SNX3, LOC100093631, ORAI3, DHRS12, CYTH1, DENND4A, PLXNB2, TJP2, EHBP1L1, BAZ1A, MINK1, FKBP15, BRCA2, AL049387, 217572_AT,
CCDC71, PHF3, PACS1, FRMD4A, ZNF813, STX12, CITED2, LAMTOR3, AKAP8L, HNRNPL, GAA, STAM2, COBLL1, ERP29, CEP131, CCDC6, CUL9, TMEM131, CPOX, MZF1, ASTN2, SIRT5, CHP1, ATXN7, RBKS,
BTG2, LOC100507619, ASIC4, SGCA, RARB, CUL4B, IP6K2, EPHB4, SLC17A9, LOC440434, 222098_S_AT, SLC35A3, ATP7A, CHTOP, KDM1A, ZKSCAN1, N4BP1, DPY19L4, FN3K, ACADS, ANO10, SMIM7, SUN1, SSX2IP, TRAF6,
CES3, PAFAH2, TOMM20, ELAPOR1, KATNIP, SSBP3, DNAJC13, AGA, RAB40B, IQGAP2, PIN4, RABGAP1L, ABHD4, PBX3, KCTD2, UPF3A, TECPR2, ZNF253, RPS9, ZNF137P, BLTP1, DRC3, FEZ1, RNF19B, KLHL24,
NHLH2, UBAC1, NFYB, NARF, UPF2, EPM2AIP1, C11orf21, H1-10, UBL3, PLA2G2F, FPGT, ITGB5, KMT2A, BTRC, NXPH3, MPST, RWDD2A, LOC100510546, PGRMC2, CBFA2T2, PLCXD1, SEC14L2, SLC30A10, SCARB2, RAP2A,
RAF1, CDS2, APEX1, FXR1, RSL1D1, DEPP1, DCAF11, SH3YL1, PLEKHB1, NFATC2IP, H3C7, CLIC3, RABAC1, UBN1, ZNF277, IGFLR1, LOC100129361, ST6GALNAC4, HRK, RAB3GAP2, IGLL3P, AK021983, HAUS5, VRK2, TSC1,
TRAF3IP2, H2BC4, AMY2B, ZNF747, MBD5, HACD1, NSF, DSC2, AI693193, LINC00667, CROCC, UNC119, RGS12, GSTM4, DHRS11, FBXW4, RFC4, TRAPPC6A, NSUN6, OSBP2, R3HDM2, INPP5B, LOC100510525, COX7A2L, NOL3,
TJP3, MAP3K6, H2AC6, ATRX, PICALM, NDUFB7, 216824_AT, ARL2BP, PIGH, TP53, MMP16, RTN4, ANKRD13C-DT, RHBDF1, ETNPPL, IFIT1, ZC3HAV1, HLCS, AI582773, PDE8A, TWF1, PLXND1, CEP63, CLK4, KRT9,
ABHD17A, PNPO, X75940, LOC652346, ATP5MC2, PTPRJ, DHRS3, EIF5, MXRA7, NRIP3, THSD1P1, KLHL12, FARP2, PRKAR2A, DNAJB2, ARID1A, TMEM204, 220881_AT, RDH5, MRPL22, ATP6V0E1, 217536_X_AT, FOLR1, KYAT1, AP2M1,
RBBP4, CCDC93, NNMT, MATR3, RNF220, KDM7A, PMCHL1, MAP4K1, IRS2, EIF3L, SULT1A2, PALS1, FTH1P5, ABHD2, H2AC17, RAB3A, PCLAF, ITGB4, SPATS2, SEC22B, SIRT7, IFIH1, TESMIN, SPRR1A, ZNF394,
CRTC1, GATA1, 209353_S_AT, LIPT1, RNF38, ZNF512B, RFX1, SLC29A1, C1orf56, CROCCP3, DUSP21, ZNF623, YY1AP1, ARAP1, GNG7, HPGD, SLIT2, PAFAH1B3, DNMT3A, DLG5, H3C4, COMMD3, ZFYVE26, GID4, TP53TG1,
LCN2, TGM2, NHEJ1, SUPT7L, RBMX2, NAP1L2, DHRS4L2, TMEM50B, U79301, CHCHD7, SKAP2, ANXA2P3, TMEM144, NRF1, ZBTB7C, LAMB1, SMIM8, HIVEP1, GALNT6, GNAQ, SLC22A5, PLEKHH3, BIK, SLC37A4, BCL2L13,
PCSK6, NAIP, GALNT10, MOBP, B3GALT4, RXRA, DGLUCY, TMEM187, EIF2D, ITGA6, CLN3, NCOA6, XCL2, NOD2, SRSF11, ITFG1, SLC35E2B, LIG1, OCRL, NDUFB1, MMP24, ZNF638, ORC1, SNN, RAB27B,
SLC5A1, ADCK2, MMUT, PAFAH1B1, MERTK, PCCA, NHLRC2, TSSK2, IFI27, SDHC, KLF3, PLCD1, SLC2A1, SLC25A23, UBE2J1, IDUA, LAGE3, RNF146, C3, NCF1C, ZNF611, GSTM1, PCNX1, ZNF280D, ARHGAP5,
MPDZ, CAT, SSX2B, ABHD6, PPL, PTGES, 220375_S_AT, SLC33A1, SLC16A5, ZFAND3, EIF4EBP2, CXCL11, MAP4K4, GOLGA7, ABCB9, FAM111A, NLRP1, LOC100291393, MYL4, SLC25A12, KCTD7, IFT122, NIT1, HOXA7, RECQL5,
GABARAP, RPS27L, TNFSF10, ZNF45, COX7C, TNS3, INSR, DMXL2, FURIN, PARP12, SELENOP, NANS, WDR11, BBS10, PIK3R1, APOE, TAPBP, SP2, PLD3, NDUFA5, TRIM16, PPT1, AK024173, VWA1, CEP68,
217604_AT, CLIC2, GSTK1, GPLD1, PREPL, RASA4CP, COPB2, APOM, CNPPD1, CRKL, LBH, IFT52, FOXO1, MAU2, GALC, SPATA31A5, PDE3B, GAB1, PIGC, SLC12A6, TAF10, AGO2, AQP1, CAMKMT, ATG14,
HDAC5, RETREG1, ZMYM3, NIPSNAP1, UBQLN2, SYNGR2, KIF17, SLC25A21, ARMC8, ACYP2, ZWINT, LOC100506162, ATF1, EHD1, KRCC1, DNAL4, IGHA2, RASA1, CPA1, LTBP4, SYPL1, YIPF1, SFRP5, ARRB2, CD63,
E2F4, TUBB4A, TBCC, MED7, UBE2E3, TFDP2, COL13A1, ZFYVE9, FOXN3, ERBB2, RNF216, RNF10, FOXRED2, PTPRF, ALAD, PCOLCE, ZNF780A, MPI, LTK, MAPK14, GAS2L1, ROCK2, H4C15, STAM, DBT,
ACAA1, CAMLG, ERP44, MAP2K3, SIRT3, MRPL35, SMARCC2, KLK13, ENG, MARCHF8, ADA, FAM193A, STK24, SEC31B, DCAF10, MED12, MYL6, PTPRN2, PHIP, UBE2H, MED8, FKBPL, TTLL1, TUBB6, PPDPF,
SNRK, MPDU1, USP24, ZNF254, EP300, ZNF518A, PAQR6, NUP133, RNF2, MAP2K5, RFXAP, ITGB3, MXRA8, CREB3L2, PPP6R2, PLXNA2, CDC42EP1, RPS4XP6, FKBP1B, PEX6, TTC23, PLA2G4B, SYNC, FOXO3B, CD22,
HNRNPD, PMF1, VPS35L, GPNMB, PLOD3, 216516_AT, KANK2, MKI67, DBNDD1, MEFV, GIGYF2, ILK, ARHGAP28, PRKACA, EZH1, IGBP1, ANKRD10, TFAP2C, ALDH3B1, ZBTB6, ANGPT4, NF1, HLTF, LGALS8, SMNP,
ARFIP2, SLC7A8, 217643_X_AT, FANCC, BCAR3, TSKU, COA1, IFT74, TXNL4B, MBD4, COG5, NOX5, ARHGAP15, ATP6V1D, KPNA5, PRDX2, AV719355, DDR1, LSM14B, HTR4, DMD, MAP2K2, CYP20A1, MAP1LC3C, PKD2,
SCP2, ATG13, TRAPPC2B, GTPBP1, NRBP1, HOXB7, CKAP2, TAX1BP3, GALNT12, INHA, UNC45A, NNT, TMEM164, TAF5L, AXIN1, MON2, TEFM, OSBPL9, BRINP3, PKN1, DELE1, CSNK2A2, WASHC5, UGT8, LZTS3,
ZNF3, GDPD5, THPO, 221589_S_AT, IL27RA, CRBN, TPM1, TMEM80, IGF2BP3, PTER, SLTM, SLC4A3, TM9SF3, CLCN6, LOC100505761, SYF2, ZFP36L1, SNTG2, ACAP1, IPO9, TP73, IFT20, MTCH1, ATAD2B, PGAP2,
EPB41, COG4, LUC7L3, PSPC1, NUDT2, TSPAN32, FZR1, HCLS1, TRIOBP, KIT, ACSL6, AMMECR1, ATM, MACO1, H1-5, RHPN1-AS1, GGT2P, MYO18A, RNASE1, KEL, BBIP1, AKAP7, NUDT4, BF223370, EGFL8,
NPFF, PRR5, ZNF557, AF113683, MYLK3, DCAF6, PDGFRA, MARK3, SLC35A5, SH3BGR, DYRK1B, HS1BP3, SLF2, FN3KRP, PKNOX1, PLEKHA8P1, SGF29, BTK, UBXN6, RAB33B, LPCAT3, ABCC5, ATOSB, CHSY1, AP1G2,
CFAP410, GCHFR, ATP2B4, 217615_AT, EGR4, CCDC92, SKI, NR3C1, ZNF506, ZNF318, ABAT, AKR7A3, PLIN2, PTEN, CUL3, ZBTB35, MAN2A1, MAP1A, C2CD3, TUBA1A, RAD9A, RHBDL1, CUL5, EIF2AK1, TMEM184B,
DTWD1, TLR5, RNASEL, APPL2, ATP7B, FBXO34, MYLIP, CD37, UQCRB, DSTYK, ZNF652, ATXN2, TSPAN8, ATP6V1F, CMKLR1, CPQ, RXRB, CEP162, SERPINF1, PI4KB, LGALS3, EEF1D, TYRO3, HS2ST1, RANBP10,
PBLD, ZNF134, 220915_S_AT, CPLANE1, THG1L, MAPK1, PUM2, LOC100506614, MAPRE3, PON2, FBXO2, FZD4, COPS6, ZNF10, WWOX, MOCS2, PXMP2, AKR1C1, EID1, SFXN3, WDR6, LGR4, GULP1, PKLR, ANKRD27,
BBS1, ANKRD26, LINC00939, MTSS2, SLC17A5, CHMP2A, KDM4C, UBAP2L, EHHADH, DAG1, CR2, ATP5MJ, SKIL, CHST11, FBXL5, SERTAD2, ATP6V0D1, STAT5B, EPHX2, NAGPA, S100A10, ARVCF, MAGEC2, FBXL2, CSTB,
KLRF1, LTBP1, MYH10, PLGRKT, NF2, 217333_AT, CALCR, IKZF1, DLST, MEIS2, CCNE2, C1orf116, CASP6, ZCCHC2, NDUFS4, TUBD1, OGT, ACAD10, TNFSF14, DENND2A, RBM22, KIDINS220, LTBP3, CHRM5, E2F2,
PPP1R12B, PIK3R3, CNNM2, ASH2L, CSAD, CIRSR, PKN2, ACOT8, C14orf93, ADGRA3, ACTR1B, EXD2, TNFAIP2, ARPC1A, DFFB, DYNLRB1, CCT6B, VENTX, NEK7, ERAP2, ZC4H2, SMG7, MMP11, CTSZ, EIF4ENIF1,
CLTA, CYLD, SESN1, ALX1, FMO5, LYSET, MIEF1, RALGDS, SKIC3, 220692_AT, ETFDH, HSF4, YPEL5, ZCCHC14, LCMT1, CIDEC, CDC40, CTNS, ZNF345, LAMP3, STAG1, 220969_S_AT, HINFP, RAPGEF2, PLA2G12A,
GSN, STX8, CD83, 216828_AT, ABO, POF1B, RRAGD, SYTL2, WDR76, COL4A3, TMEM267, PEDS1-UBE2V1, MARK4, EEIG1, UCN, NCOA2, LASP1, MANBA, N39314, BRCC3, RHD, HSD17B11, U52827, CCS, COL1A1,
IQCE, PHKB, CLEC2D, ZKSCAN8, CAV2, DERA, FAM20B, SLC30A9, CGGBP1, TNKS, SUOX, ZCCHC8, WIPF2, ST13, SPHAR, MFF, SFTPB, GPR87, HMCES, DYRK3, AF103574, OGDHL, CROCCP2, HCFC1R1, TBCCD1,
STAU1, PTPN9, GFI1B, CNPY2, PDCD2, PRTN3, NME5, GYPB, OXR1, TAL1, PSMD5, FUBP1, DSCR4, GMEB2, ITGB3BP, SREBF2, YTHDF3, STEAP3, PPP2R5C, USP32, TRAK1, ALG13, ALG12, KIF16B, MTERF4,
COL2A1, CAPN3, H2AC13, IGF1R, TANC2, ANKFY1, FBXO9, ATP1B2, BBLN, DRAM1, FOXH1, GSTM3, FAAH, VAPB, DHFR, DMPK, FASTK, TTLL12, REX1BD, SELENOW, PTK6, TMLHE, PRPH, SHB, CD28,
N4BP2L2, CHPT1, SNAP23, MFN1, H24302, FNBP1L, MALT1, MYO7A, PPIL3, CCNE1, UBR4, RING1, SEC63, TCFL5, HSFX2, CD58, IQSEC1, ABCG2, TMEM222, STOML1, LPO, PALMD, GCOM1, ACOT13, NFKBIL1,
DMAC2L, SELENBP1, SCYL2, MME, MYO16, PPP3CB, SLC25A6, UQCRC2, PABPC3, CTNND1, ZSWIM8, GTPBP8, GLRX5, HELZ, INPPL1, SLCO1A2, CASP8AP2, EFL1, MSL2, TCF12, GALK1, CLK3, PTPRO, ACSF2, MTRF1,
ANKRD36, SIGIRR, EIF4B, LOC100288939, RPL22, EIF3F, UBQLN4, TPTE, FOXL1, SUGP1, NDST1, SLC2A4RG, TCAF1, DECR1, ADARB1, EXOC1, TAF6, UBE2I, CAPN7, PLEKHM2, TCF4, NXT2, SLC2A11, ARHGDIG, RNF170,
ZNF112, CRTAP, CLDN7, CPS1, TAF6L, ZNF207, TOB2, IL11RA, YWHAH, GPX2, RMDN3, SOX3, HEXA, BMI1, HHIPL2, FKBP8, TENT5C, TMEM94, SNX13, PML, LANCL2, UROD, PDZK1IP1, RORA, PCNX4
